# CPC006 NCIH2073 6H-BRD-K49371609-0.09

Organism: Homo sapiens
Source: Enrichr library LINCS L1000 Chem Pert
Set type: genes differentially expressed after treatment with a drug or compound
Resource: https://clue.io/

Up-regulated or higher (106):
HNRNPA3, PNOC, AFF1, NOS3, OSM, CLDN7, DCAF11, ID4, DBP, CNMD, PKIG, NOX4, ABCA5, PAX8, RARB, ITGA2B, NRXN2, TMCO1, EMC7, RREB1, TBC1D13, BCL10, TAF6, KLHL20, ATXN2L,
XBP1, XK, IMPG1, APMAP, NSUN6, MIS18A, ZNF821, TMPRSS3, NRF1, CALU, KCND3, LAMB4, AKAP7, ARHGAP19, CCND1, ATXN10, CRAT, SSBP2, STX1A, RADX, BMP3, TG, BCKDK, IL17RC, ST3GAL6,
NPRL3, KCNA10, ATAD2, FAM234B, ATP11A, PMPCA, PPFIBP2, PHKB, EIF3M, ZNF83, ITGB3, RAP1GAP, NRP1, HUNK, NR2E3, LOXL3, AAK1, TDRD3, B9D2, ARID5B, ZNF862, MAP3K3, PVR, ATP2B1, CROCCP3,
SEC63, KIF22, FAIM, MTCL1, APOE, SHTN1, JPT2, CIB2, ATP5F1D, PRKCI, CLCNKB, HTR5A, HUS1, KRT34, TCF12, MAP4K5, ALMS1, ZNF10, SH3BP5, FAM149B1, NR3C1, ID3, JUN, SMYD3, PNLIPRP2,
TEX10, LUM, PRPF18, NPAS2, PPIA, CTAG2

Down-regulated or lower (116):
ACAT1, ADAM23, ADCY1, ANKRD36BP2, AP3S2, APOC2, APP, ARHGAP28, ARID4B, ARPP19, ASCL1, ASGR2, ASPN, ATP2C1, ATP6V1D, BAD, BCAT2, BEX4, BSPRY, C5, CA12, CACNA1I, CAPNS1, CAPZB, CASP6,
CDKN1C, CEACAM5, CENPC, CHIC2, CLEC16A, CORO1A, CPNE3, CRB1, CREBL2, CSRP1, CTNND1, CYP4A11, DAXX, DDX19A, DMAC2L, EML3, EMX1, ERC2, FGFR2, FKBP4, FLOT1, GADD45A, GDI2, GLS, HEG1,
HNRNPH2, HROB, HSPH1, IGHM, INPP1, JMJD6, KLHL21, MELK, NOSIP, NREP, NUS1P3, PLOD2, PLP1, PLS3, PLSCR2, PLSCR3, PLSCR4, PLVAP, PLXDC1, PLXNA1, PLXNB1, PODXL, POLR2J, POLR3F, POP5,
PRX, PSMD2, PSME2, RECK, RFC2, RFPL2, RFX1, RIMS2, RNASEH2A, RPIA, RPL18, RXYLT1, SCARB1, SERPINB13, SERPINB3, SIKE1, SKIC2, SLC22A1, SLC22A5, SLC25A14, SLC29A1, SLC30A10, SLC35E2A, SLC38A6, SLC38A7,
SNAPC3, SOD2, SOX11, SPINK2, SPN, SPPL2B, SQLE, SRC, SRGN, SRPK3, SSTR3, STAT5B, TIMP2, USP14, VEGFA, ZNF586
